Organism: Homo sapiens
Source: Harmonizome dataset LINCS L1000 CMAP Signatures of Differentially Expressed Genes for Small Molecules
Set type: small molecule perturbation
Association: gene-small molecule associations by differential expression of gene following small molecule perturbation
Measurement: gene expression by L1000 assay

Increased expression (39):
1060P11.3, AGTR1, APOC1, CAMK2N1, CLU, COL1A1, CRABP2, CRISP3, DDIT4, FOXO4, GLUL, GPER1, GPM6A, GRAMD2B, HEY1, HMGCS1, HOPX, KLHL24, LAMP2, MEIS1, MXI1, MYO10, OXTR, PBX1, PIK3IP1,
PLAC8, QPRT, RAB31, RRAGD, SCD, SESN1, SLAMF7, SLC1A3, SORBS3, STOM, TCN1, TFPI, THY1, TXNL4B

Decreased expression (47):
- EGR1 (early growth response 1)
- SERPINF1 (serpin family F member 1)
- POSTN (periostin)
- DDX21 (DExD-box helicase 21)
- CD24 (CD24 molecule)
- TFF3 (trefoil factor 3)
- KCTD12 (potassium channel tetramerization domain containing 12)
- ENC1 (ectodermal-neural cortex 1)
- IER3 (immediate early response 3)
- RNH1 (ribonuclease/angiogenin inhibitor 1)
- TOR1A (torsin family 1 member A)
- TACSTD2 (tumor associated calcium signal transducer 2)
- PRNP (prion protein (Kanno blood group))
- PRR7 (proline rich 7, synaptic)
- NKX3-1 (NK3 homeobox 1)
- NREP (neuronal regeneration related protein)
- SFN (stratifin)
- IGFBP7 (insulin like growth factor binding protein 7)
- SVIL (supervillin)
- COCH (cochlin)
- KLF4 (KLF transcription factor 4)
- DUSP6 (dual specificity phosphatase 6)
- STEAP1 (STEAP family member 1)
- TPSAB1 (tryptase alpha/beta 1)
- NDNF (neuron derived neurotrophic factor)
- FLRT3 (fibronectin leucine rich transmembrane protein 3)
- SIK1 (salt inducible kinase 1)
- HSPA1A (heat shock protein family A (Hsp70) member 1A)
- EPB41L4B (erythrocyte membrane protein band 4.1 like 4B)
- RRS1 (regulator of ribosome synthesis 1)
- TFF1 (trefoil factor 1)
- STK39 (serine/threonine kinase 39)
- STX1A (syntaxin 1A)
- ME2 (malic enzyme 2)
- TFPI2 (tissue factor pathway inhibitor 2)
- SLC75A1 (solute carrier family 75 member 1)
- SERPINA1 (serpin family A member 1)
- SPRY2 (sprouty RTK signaling antagonist 2)
- SOX4 (SRY-box transcription factor 4)
- VEGFA (vascular endothelial growth factor A)
- CD9 (CD9 molecule)
- LUM (lumican)
- PHLDA2 (pleckstrin homology like domain family A member 2)
- TSPAN13 (tetraspanin 13)
- PTGER4 (prostaglandin E receptor 4)
- GLIPR1 (GLI pathogenesis related 1)
- CRYBG1 (crystallin beta-gamma domain containing 1)

Gene list: BRD-K12906962_-666_HEPG2_6.0_h_10.0_um
